CPC001 HCC515 6H-pi 828-10.0
Homo sapiens, Enrichr library LINCS L1000 Chem Pert

Set type: genes differentially expressed after treatment with a drug or compound
Resource: https://clue.io/

Up-regulated or higher (69):
- ABR (ABR activator of RhoGEF and GTPase)
- ACKR4 (atypical chemokine receptor 4)
- ACOX1 (acyl-CoA oxidase 1)
- ACTL7B (actin like 7B)
- ADAM17 (ADAM metallopeptidase domain 17)
- ADCK2 (aarF domain containing kinase 2)
- ADD3 (adducin 3)
- ADRB3 (adrenoceptor beta 3)
- ALDH1L1 (aldehyde dehydrogenase 1 family member L1)
- ANK1 (ankyrin 1)
- APOE (apolipoprotein E)
- ARPC2 (actin related protein 2/3 complex subunit 2)
- ASCL2 (achaete-scute family bHLH transcription factor 2)
- ASMTL (acetylserotonin O-methyltransferase like)
- ATF2 (activating transcription factor 2)
- ATF4 (activating transcription factor 4)
- AVIL (advillin)
- BIRC5 (baculoviral IAP repeat containing 5)
- BTN2A1 (butyrophilin subfamily 2 member A1)
- C5 (complement C5)
- CACNB2 (calcium voltage-gated channel auxiliary subunit beta 2)
- CAMK2B (calcium/calmodulin dependent protein kinase II beta)
- CAPN10 (calpain 10)
- CBLB (Cbl proto-oncogene B)
- CEP104 (centrosomal protein 104)
- CEP97 (centrosomal protein 97)
- CES2 (carboxylesterase 2)
- CLEC4A (C-type lectin domain family 4 member A)
- COQ8A (coenzyme Q8A)
- COX7A2 (cytochrome c oxidase subunit 7A2)
- COX7B (cytochrome c oxidase subunit 7B)
- CUL5 (cullin 5)
- DOCK6 (dedicator of cytokinesis 6)
- DPT (dermatopontin)
- DPYSL4 (dihydropyrimidinase like 4)
- EI24 (EI24 autophagy associated transmembrane protein)
- EPB41L2 (erythrocyte membrane protein band 4.1 like 2)
- FERMT2 (FERM domain containing kindlin 2)
- FUBP1 (far upstream element binding protein 1)
- GINS2 (GINS complex subunit 2)
- GINS3 (GINS complex subunit 3)
- GM2A (ganglioside GM2 activator)
- GNAI3 (G protein subunit alpha i3)
- HOXB8 (homeobox B8)
- HTT (huntingtin)
- ICA1 (islet cell autoantigen 1)
- IDH3A (isocitrate dehydrogenase (NAD(+)) 3 catalytic subunit alpha)
- IDUA (alpha-L-iduronidase)
- IGFBP1 (insulin like growth factor binding protein 1)
- IGHM (immunoglobulin heavy constant mu)
- ITGB5 (integrin subunit beta 5)
- KRIT1 (KRIT1 ankyrin repeat containing)
- LSM14A (LSM14A mRNA processing body assembly factor)
- MARS1 (methionyl-tRNA synthetase 1)
- MFNG (MFNG O-fucosylpeptide 3-beta-N-acetylglucosaminyltransferase)
- NMT1 (N-myristoyltransferase 1)
- NPAS2 (neuronal PAS domain protein 2)
- OLFML2B (olfactomedin like 2B)
- P2RY14 (purinergic receptor P2Y14)
- P2RY2 (purinergic receptor P2Y2)
- RALBP1 (ralA binding protein 1)
- RBCK1 (RANBP2-type and C3HC4-type zinc finger containing 1)
- RENBP (renin binding protein)
- SATB2 (SATB homeobox 2)
- SYNE2 (spectrin repeat containing nuclear envelope protein 2)
- TCF12 (transcription factor 12)
- TIMM22 (translocase of inner mitochondrial membrane 22)
- TJP1 (tight junction protein 1)
- TSSK2 (testis specific serine kinase 2)

Down-regulated or lower (45):
AURKA, ZNF821, TBPL1, TRPM3, LRP3, DYRK1B, H4C4, ATP5MJ, PHKB, BAX, NRAS, FOXG1, AKR1C1, TRIM38, AHNAK, ABCB6, LINC01565, ADSS2, ARL4C, HFE, AMH, ARHGAP22, ZMIZ1, LPGAT1, ARHGAP19,
TOX4, SMNDC1, ZNF10, BTD, CDC40, ALDH3B1, BEGAIN, AQP1, BRWD1, CTRB2, C6orf62, BMAL1, CERS4, KCNJ3, CYP2E1, CEP57, CD84, ZNF83, SH3BP5, HOMER2
